Gene set: Understand Fda Atp7B Igrov-Cp20 GSE134029 3
Species: Homo sapiens
Database: Enrichr library RNAseq Automatic GEO Signatures Human
Study: GSE134029
Set type: genes differentially expressed between conditions of a GEO RNA-seq study

Up-regulated or higher (250):
TMC4 POLR2L RMC1 ZNF101 SCAND2P COX6B1 TMEM107 SSTR2 RPSA KIAA1328 HSPA1B TMA7 TNIP3 ELOB POLR2J3 MXD3 MYO15A NDUFA3 RPL21 EIF1AD SDHAF4 MTRNR2L12 ZNF354B UQCR11 CLK3
KBTBD12 HYPK LRCH3 HINFP ANKLE2 BMAL2 PLEKHM1P1 FBXO48 KCNB1 POTEE TUBA1C TFPI RPS26 EIF4A1 DPPA4 MTND4P12 ZFP64 MMACHC CTC-479C5.12 ANKRD30BL MTRNR2L1 TNFRSF9 LSM3 CYB5R3 SBF2
SLC30A8 SOD2 RPL28 CAMK2B FOS SPG21 CYB561A3 MAFF GFI1B CCL5 MT-CO1 MTRNR2L8 RPS3A ZNF382 RPL18A RPS20 TFAP4 RPL35 MTRNR2L4 KCNG4 HEXIM1 DBI NR4A2 PLEKHJ1 PLPP2
ALDH2 RP11-44M6.3 PHLDA2 RACK1 TBC1D7 FRMD4B DDX39B SFT2D3 FCGR2A DDTL EEF1AKMT3 NANOG PTGIS MPV17 SLC12A8 MYL9 RPS6KA5 FRRS1L SAT1 LILRA2 ID2 FABP5 PHC3 SELENOW CCBE1
ZNF3 CDT1 ATP5F1A BAG1 CMB9-22P13.1 RP11-345J4.5 KCNJ6 C1orf35 PLCG2 WDR74 RPLP2 SULT1A3 RBX1 COX7A2 ZNHIT1 DUSP28 CCNL1 DEF8 GADD45GIP1 PMPCA UQCRQ POLE SMARCC2 TPI1 MRPL52
C5AR2 TRMT9B UTP11 UBA52 MTHFD2P1 MT-ND4 C15orf40 PPIA CFAP251 ERN1 KCNJ14 GTF2IRD2 UQCR10 CYB5A SACK1A MT-CO2 ZNF19 GPR85 ROMO1 ANXA4 KIAA1210 RPL32 CLN3 COLEC12 MT-CYB
ZNF90 RGS16 MTRNR2L6 RPS27 ARL6IP1 PRELP SPG7 BUB3 MT-ND2 MT-CO3 CYP3A43 AC010970.2 REX1BD UBC HSBP1 RPS5 ZNF2 FAU TPM2 SIAE HSPA8 ATOX1 MTND1P23 PCSK7 PDGFA
RPS15 ATP5MF ADAMTSL3 CTC-260F20.3 YIPF4 IKZF3 INMT NOP53 ZNF383 MT-ND1 RPL24 SAG CYB5R5 ZBTB8B RPL37A TUBB4B MRPS11 ACSBG1 RP11-113I24.1 MTRNR2L3 RPS14 ZNF8 RPL38 PGAM5 CATSPERG
RP11-597D13.7 LIMD1 RP5-1198O20.5 DIABLO PNMA8A RSRP1 C5orf63 GAN MPV17L SCAMP4 EIF4A2 COX7B RPL3 TMEM130 ITGAX USP32P1 CSKMT LAT2 CERCAM C12orf57 SNIP1 SPECC1 TRAPPC2L PET100 ZBTB25
IER5L AICDA RP11-44D5.1 REXO1L1P RPS19 SRGAP2 MTRNR2L11 C3orf70 HLA-F CLEC7A APOBEC3A MTATP6P1 TRAPPC5 SHANK2 TRUB2 RPL23 DNAJB6 RPLP1 ARFIP2 PGBD4 COXFA4 INPP5E U2AF1 MTRNR2L10 RRM2

Down-regulated or lower (250):
AARD, AARS1, ACAD11, ACSL3, ADAMTS3, ADGRG6, AKT2, ALCAM, ALDH1L2, ANKRD1, ANKRD11, AP2B1, APLP2, APP, ARID4A, ARID4B, ARL4A, ASPH, ATAD1, ATF6, ATP11B, ATP1B1, ATP2B1, ATP6AP2, ATP9A,
BAZ1B, BBX, BCAT1, BMI1, BRD4, BTF3L4, CACUL1, CAMSAP2, CAP2, CAVIN2, CCDC47, CCPG1, CDC27, CDC50B, CDH2, CEBPG, CELF1, CENPE, CFH, CHST11, CLCN3, CLDN1, CLDN16, CLGN, CNNM2,
CNTLN, COL5A2, CPD, CSNK1A1, CWC27, CYRIB, DCAF10, DDR2, DDX21, DNAJC1, DNASE2, DUSP6, DZIP3, ECPAS, EIF3C, EIF4G3, EIF5B, ELL2, EMP1, ENAH, EPRS1, ERBIN, ETF1, EYA4, EZR,
FAM171B, FBXO11, FGF2, FILIP1, G2E3, GARS1, GATAD2B, GGCX, GGNBP2, GJA1, GLG1, GOLGA4, GOLGB1, GOT1, GPATCH8, GXYLT1, H1-2, HGF, HOMER1, HS2ST1, HSP90B1, HSPA5, HYOU1, IAH1, IGF2BP2,
IRF2BP2, ISL1, ITGAV, ITGB1, ITGB1P1, JARID2, KCMF1, KCTD20, KDM5B, KIF4A, KIF5B, KRCC1, KRIT1, KTN1, LAMC1, LIMS1, LMAN1, LRRC8D, LRRFIP1, MAP1B, MAP2K6, MAP3K2, MARCHF6, MEF2C, MFHAS1,
MID1, MMP16, MPDZ, MSRB3, MTDH, MUC15, MYO1B, MYO6, NCOR1, NEMF, NFE2L1, NFIX, NIBAN1, NIPBL, NME7, NR2F2, NRG1, NUDT3, PCM1, PDIA3, PDIA6, PGRMC2, PIK3CA, PKP4, POSTN,
PPP1R12A, PPP2R5E, PPP3CA, PRCP, PRR11, PSAP, PTBP3, PTP4A1, PTPRC, QKI, QSOX1, RAB3GAP1, RAB3GAP2, RAB6A, RABGAP1, RAD21, RAD23B, RAD50, RB1CC1, RBBP8, RCN1, RCOR1, RDX, REST, ROCK1,
ROCK2, RP11-619A10.1, RPRD2, RPS6KA3, RSF1, SARS1, SCAF8, SCN9A, SCYL2, SDAD1, SEC63, SEL1L, SEMA3A, SEMA3E, SESN2, SETD5, SETD6, SEZ6L2, SH3KBP1, SIL1, SIM1, SIX1, SLC38A1, SLC38A2, SLC44A1,
SLC7A1, SLF1, SLK, SLTM, SMARCC1, SMC3, SOX12, SPOCK2, SPOP, SPRY1, SRPK2, SSX2IP, STAG2, STC2, TAP2, TAX1BP1, TBL1X, TCEA1, TCEA1P2, TJP1, TLCD4, TLK1, TM9SF3, TMEM200B, TOP1,
TOP2A, TOX, TRIM2, TRIM44, TRIP11, TRIP12, TRMT1L, UACA, UBE2H, UBE2R2, UBE3A, USP14, USP47, USP7, USP9X, VGLL3, WAC, WAPL, WWC2, ZBTB7A, ZDHHC9, ZFAND3, ZFR, ZMYND8, ZNF148
